# CPC017 A549 24H-homoharringtonine-10.0

Organism: Homo sapiens
Source: Enrichr library LINCS L1000 Chem Pert
Set type: genes differentially expressed after treatment with a drug or compound
Resource: https://clue.io/

Up-regulated or higher (156):
KRT84, EPHX2, HNRNPL, DYNC1I2, CCND2, JPT2, XBP1, XPO7, UBQLN2, G3BP1, PUDP, ABCA5, ITGA6, CYTH1, PRCP, HFE, ANKRD10, ITGB1, MPC2, KIF2C, COBL, GMEB2, CD44, NPC1, CENPF,
AMDHD2, TAF4, OGFOD1, PAN2, RAD50, CERS4, FUT6, IFNA2, SLC35A1, HOMER2, ARID5B, BOP1, EZH2, POLR1C, TCERG1, MAP3K7, ODR4, ARHGAP33, AQP1, KCNK1, CD59, CCDC170, CD4, UTP14A, DDX17,
CACNG4, PNP, CAPN10, ADAMTSL3, GNAL, EI24, BAP1, SPR, ELF5, CACNA1G, CASP6, ARG2, EIF4EBP2, CHD1L, HNF4G, NOS3, EPB41L2, P4HTM, REG1CP, IVNS1ABP, SH3BP5, INKA2, NUSAP1, ANXA4, APOO,
OXSR1, FGF6, DYRK2, PKDREJ, FAM174C, TAF1A, PANK3, CRELD2, EDEM3, VAPB, PARD3, HLF, HCFC2, CCL25, TMEM63A, CSNK2A1, NOX4, REX1BD, CLDN7, RAB3GAP2, EN1, CHD8, HTATSF1, CCDC59, C11orf71,
LAP3, CTRL, BAG4, NRSN2, H2BC4, AP2S1, ALDH3A2, ASXL1, ATP1B2, CENPS, FGF5, FRY, NABP1, ATP2B3, ATP2B4, ECH1, CKB, ATAD3A, HCG4B, CDADC1, DDX28, EGF, SZRD1, ATP2B1, HCCS,
HGD, ATP11A, ANKRD17, FOXF1, KIF20A, PCM1, ARHGAP35, DGCR11, PPP6C, ACKR4, C1orf116, CYP3A7, CEP104, CALU, CACNG5, MYOZ2, ATPAF2, CSTF2T, PKP3, BAIAP2, DDIT4, BAHCC1, TLCD3A, SYK, ARHGEF3,
P4HA2, HDAC6, LYRM9, CD244, GK2, GALNS

Down-regulated or lower (164):
ABHD2, ACAA1, ADAM17, ADAMTS2, ADAMTS9, ADGRE3, ADH5, ADRA1A, AGGF1, AHNAK, AMBRA1, ANKRD12, APMAP, APOL3, APOL5, ARAP2, ASB8, ASF1A, ASS1, ATP6V1D, B3GALT1, BACE2, BCKDHB, BCL6, BLNK,
BLOC1S1, BMP1, BNC2, BRD3OS, CADM4, CALY, CANT1, CASKIN2, CASP7, CASQ2, CCL4, CCL5, CCZ1, CD33, CD3E, CD81, CD86, CDC14B, CDC16, CDHR1, CENPC, CHD3, CHST3, CHST5, CLASP2,
CLN3, CLTC, CNOT4, COIL, COPB2, COPS7B, COX7A2, COX7B, CPD, CPOX, CRISP3, CRK, CRYBB1, CSF2RA, CTNNA1, CWH43, CYP2W1, DAPK1, DBR1, DEK, DEXI, DICER1, DIO3, DKC1, DKFZP434A062,
DNAJB1, DRAP1, DSP, DST, EFNB1, EHMT1, ELK4, ELP4, EML3, ENPP1, EP300, EPHB2, EPS8, ERGIC3, FAM135A, FAM174B, FBXO9, FKBP1A, FLAD1, FOXO4, FRS2, GABRP, GALE, GFRA3, GNA11,
GPR85, GPRASP3, GRID2, GRM8, GUCY1A2, GUSB, GUSBP11, H2BC8, HDLBP, HESX1, HLA-DPA1, HLA-DRA, HLTF, HMGN5, HNRNPDL, HSPH1, IDH3G, IDUA, IGSF3, IKBKE, IL17RC, IMPA1, INAVA, ITGB3, JMJD7,
KPLCE, MACF1, MELK, MRM2, NAV2, NGRN, NOSIP, NPBWR2, NR2F6, NRAS, NRIP3, PDLIM1, PMAIP1, PMM2, PMP22, PMPCA, PNLIPRP2, PRPF4, PTK2, RARB, RBM15B, RFX5, RPL39L, RRP8, SINHCAF,
SNCA, SNX11, SRC, ST3GAL6, STAT5B, SUGCT, THRA, TIMCC, TMEM230, TRIM2, USP14, VCAN, ZNF669, ZNHIT2
